Cell-essential genes in SK-N-MC-IXC
Homo sapiens, BioGRID ORCS

Genes with a Scaled Bayesian Factor (BF) greater than 0 were identified as fitness genes (hits) for this cell line in this CRISPR screen. The modified BAGEL analysis computed gene-level BFs by the sgRNAs by averaging them instead of summing them. A 5% FDR threshold was used.

Cells: SK-N-MC-IXC (Askin Tumor)
Setup: Timecourse, 14 Days
Phenotype: cell proliferation
Library: Human CRISPR Library v.1.1 (CRISPRn, knockout, Cas9)
Format: Pool, negative selection
Genes scored: 17995
Analysis: BAGEL
Hit criterion: Score.1 (Bayes Factor) > 0.0
Study: Behan FM (2019), PMID 30971826

Hits (2077):
ZBTB35, XRCC6, WEE1, WDR77, WDR33, UBL5, UBE2I, TXNL4B, TUBB, TIMM13, THOC2, SRSF7, SNRPG, SNRPE, SNRPA1, SEC61A1, SARS1, RPSA, RPS4X, RPS28, RPS23, RPS20, RPS19, RPS15A, RPS12,
RPL5, RPL37A, RPL31, RPL23, RPL15, RGPD6, RBMX, RANGAP1, RAN, PUF60, PSMB6, PRPF8, PRPF38A, PPWD1, POLR2A, PMPCB, PLGLB2, PHB2, PHB1, ORC6, NPIPA5, NOP58, NARS1, NAA38, KIF23,
KANSL2, H2BC7, H2BC3, GAPDH, CIAO2B, FAM86B1, EIF1AX, EEF1A1, DTL, DDX56, COPS5, CKAP5, CDK1, CCNK, BCL2L2-PABPN1, AURKB, ATP6V1E1, ATP5F1A, ALG1L1P, ACTL6A, AARS1, INTS6, IARS1, TUBGCP4, MYC,
CTDP1, RPL7, DBR1, MMS19, POLR2C, HAUS4, IPO11, EIF5A, NOP16, RPS21, RPA3, NSL1, RPL8, PRPF19, NCAPG, EMC7, LSM5, SPC25, SRSF3, CENPW, TSLIG1, ATP6V0C, POLR2B, HNRNPL, MAK16,
PRMT5, PSMB3, DAD1, GINS2, PTPMT1, RUVBL2, PRELID3B, NCBP2, LTO1, INTS9, YARS1, HNRNPH1, RBBP4, POLR3A, NUP133, SART3, SUMO2, SNRPD1, SSU72, PRELID1, ECD, POLR2F, TSR2, SPC24, COX7B,
NEDD8, PKMYT1, RPL36A, UFD1, COPB1, CPSF3, TTC27, COPB2, KIN, CARS1, BRIX1, PSMG4, GTF3C5, DHX15, POLR1F, METTL16, CIAO3, LSM2, CWC22, RPL10A, GEMIN4, RBX1, NIP7, GTF3C2, HNRNPK,
RPLP1, PRIM1, ISCU, CCT3, POLR3B, MAD2L1, EIF3F, RSL1D1, KIF11, LONP1, SNRPF, DNAJA3, RPL27A, ERH, EEF2, HAUS1, RPL3, SNRPD3, RCC1, OGT, MFAP1, XPR1, CDK9, CHMP2A, GGPS1,
EIF3B, RRN3, RPF2, DTYMK, COPS6, PSMA7, HSPA8, DHX37, COPS2, PAFAH1B1, GLRX3, ATP6V1A, GUK1, RPL23A, PNPT1, EIF6, TIMM9, TELO2, CDC16, RPLP2, RPL18A, PSMB5, PSMD12, HARS1, CDC7,
CIAPIN1, RPS16, MCM7, IMP3, CENPM, ATP6V0D1, GPN2, MARS1, SF3B3, SOD1, U2AF1, H3C13, XAB2, EWSR1, DDX21, TUBG1, RBM17, DARS1, ELAC2, BIRC5, POLD1, MED6, TRAPPC1, USP39, DKC1,
RACK1, VPS25, SNU13, CDC45, POLR2H, PCID2, SRP19, EIF4A3, MAD2L2, ANAPC4, MRPL47, SRBD1, GPKOW, LYRM4, ALG2, DDX47, SUPV3L1, ABCB7, NUP93, RPS11, ACTR2, HAUS7, HSPA9, RPS15, RPL32,
RPS27A, PLK1, CIAO1, CDC23, PPP2CA, GTF2A2, EXOSC6, LSM4, NUF2, CCT8, ENY2, RPL30, H2AZ1, RFC3, RPS3, ATP2A2, SF3B6, PCBP1, GTPBP4, FARSB, TUBA1B, RSL24D1, RPS5, DDX54, GPX4,
ANAPC5, SF1, RPL11, DUT, SMU1, DHX9, PCNA, EXOSC2, TOMM22, YJU2, RPL22, SEPSECS, METAP1, SRSF2, CSE1L, CHEK1, CENPK, SMG6, LSM7, SNRNP25, KARS1, ATP5F1D, MFN2, CCT6A, ERCC3,
RPL34, CCT4, THOC3, LARS1, U2AF2, FDX2, EIF2B2, VCP, CDC123, POLR3K, ALDOA, CFL1, RPL13, PLK4, HAUS6, PREB, SNRNP200, EIF3I, MED20, RPP38, RPS14, MED17, PPIL2, VRK1, HEATR1,
ATP6V1B2, RPL36, SLU7, SS18L2, YEATS4, PAM16, CPSF2, FBXW11, UTP4, EIF3D, RPL26, SRCAP, AAMP, SRSF1, RRM1, POP4, SF3B5, RPL18, EIF2S3, ARIH1, UBA52, WDR12, RPL4, CDIPT, MCM6,
RBM39, LUC7L3, NIFK, MED22, OPA1, RPS7, RFC5, TAF1B, ALG1, SUPT16H, RPS18, DYNLRB1, SAE1, CHMP4B, ARL2, NOP56, NUTF2, PAK1IP1, GSPT1, DMAP1, EPRS1, NSF, POLR2E, TIMM10, HJURP,
TRNT1, SPDL1, UTP18, ATP6V1C1, RPAP1, MCM3AP, IGBP1, CRNKL1, RPA1, ZPR1, PRPF31, SNRPB, RFC4, RACGAP1, SUPT6H, TOP1, KANSL3, SKP1, FARSA, RPS9, EIF2B4, HNRNPU, TOP3A, NOB1, BMS1,
TRIAP1, POP5, NAA50, TXNL4A, MDN1, ATP6V1H, NDOR1, CHCHD4, MCM2, ESPL1, FECH, RPS6, ATP5PB, PPP4C, ERCC2, ELL, NCAPD2, KAT8, ATXN10, RFC2, OIP5, ETF1, WDHD1, PRPF18, XRN2,
RINT1, GARS1, ADSL, PSMG3, LAS1L, HAUS5, NUDT21, TTI2, CINP, RAD1, PSMC2, SMG7, ATP5F1C, RPL14, BRF2, INTS4, ARMC7, KIF18A, GINS1, MCM5, CENPA, EFTUD2, DDX59, MED4, EXOSC4,
MARS2, PSMC4, POLR2L, DDX49, MED31, POP1, ALG14, CSTF3, PPIAL4G, FAU, TARS1, CTNNBL1, SACM1L, UPF2, CNOT3, CFAP298, RPP30, SNW1, NOL8, RANBP1, RPL35, GTF2B, GNB1L, VIRMA, SPOUT1,
SNRNP40, DAP3, PPIL1, KPNB1, PRMT1, SMC5, SNF8, POLR2G, BANF1, HSCB, PSMA5, AHCTF1, MAT2A, MBTPS1, ORC5, H2BC4, ANAPC1, INTS11, SNRPD2, CCT2, RABGGTA, PGS1, WDR75, CHMP6, SUZ12,
NCBP1, MTREX, CRCP, PNO1, SNAPC3, DEFB108B, TRMT5, PRPF4, FEN1, POLR1C, RPP21, DHPS, MBTPS2, H2BC9, MASTL, DONSON, NOLC1, ZWINT, SMC6, ANKLE2, NDRG3, RPL6, TUBGCP2, NVL, EIF3A,
RAC1, FIP1L1, KRTAP5-6, ACTR6, UBE2M, PRPF38B, SEC13, PWP2, RBBP6, GTF2E1, CDC6, POLA1, PSMA1, AQR, RAD51, POLR2I, RPLP0, PPP1R8, SMC4, UBA2, GINS4, SKIC8, NOL7, FCF1, MAGOH,
DDX18, COPZ1, RBBP5, SF3B4, PHAX, VCY, COPA, TPX2, EXOSC7, NPAT, RPL21, MAGOHB, TSG101, TPR, PDCD7, SMC3, MED28, MZT1, CDK7, MRPL44, GEMIN8, MRPS14, TBCD, BCLAF1, NAPA,
POLR2D, PRC1, SNUPN, RPL13A, PSMC3, SCFD1, SF3B2, THAP5, ARCN1, GEMIN7, POLE, EIF4E, EMC3, CDC20, UBTF, RPL12, MRPL23, TWNK, RBM14, BNIP1, HSPD1, TAF1, MTIF2, ELP5, LSM3,
GEMIN6, DDX6, POLD2, SNRNP70, WDR70, SART1, WARS1, MRPL38, YAE1, DDOST, TIMM23, CSNK2B, QARS1, TOP2A, HSPE1, LETM1, COPS8, RRP9, VARS1, MED11, UTP20, DNLZ, RABGGTB, RTEL1, SENP6,
UBE2N, DYNC1I2, CDC37, ELP3, BUB3, TNPO3, OSGEP, TUBA1C, BUD23, PNN, ISCA1, PRPF6, CSNK1A1, AFG3L2, ARFRP1, WDR74, TTC4, TANGO6, RIOK1, NOL9, INTS2, EIF2B3, BCAS2, MRPS22, SKA1,
MTBP, U2SURP, CAPZB, CLP1, GABPA, CDT1, PPAN, SNAPC4, RTF2, DDB1, ABT1, NMD3, CDC27, MRPL34, ATP1A1, RPAP2, DNAJC19, NELFB, SNAPC1, DPH3, RPS24, FSAF1, SLC35B1, XRCC2, KIF20A,
NOC2L, CDC26, MCRS1, ATL2, DIMT1, CENPN, NUP43, KRR1, TFIP11, PSMB4, TICRR, NDUFC2-KCTD14, BYSL, WDR1, BAZ1B, DDX10, KIDINS220, POLR3C, HINFP, DBF4, ISCA2, ADSS2, TUFM, ELP1, RCL1,
MRPS21, PTPN11, RPL38, LCE2A, ZNHIT2, EAPP, ELP4, PSTK, SLC7A6OS, NRF1, WDR18, NUS1, CACTIN, PPIL4, NELFCD, SEH1L, TAF6, ALG11, TBC1D3F, POLR2K, AMY2B, PMF1-BGLAP, COPE, UTP14A, TRAPPC11,
CLTC, INO80, SEM1, SIN3A, RNF113A, WDR43, USP5, SRPRA, CHAF1B, LARP1, FLI1, VMP1, UXT, LSM6, XPO1, AIRIM, STX5, SF3A1, PSMB7, BARD1, POLRMT, WDR5, NRDE2, IARS2, ISY1-RAB43,
MCPH1, SNRNP27, MRPL17, PSMA2, TUT1, KIF4A, DSN1, MRPS27, MTPAP, POLR3D, SRP54, SEC61G, PABPC1, INTS8, CHERP, HCFC1, TBCA, NMT1, PSMC6, RNF168, CDC5L, MCM10, NOC4L, WDR3, CENPT,
XRCC5, RPS13, RPF1, NCDN, NPLOC4, ADAT3, EIF3M, SYMPK, PHF5A, PRAMEF6, H2BC13, NUP107, COPS4, MED10, NEDD1, CEP55, CENPL, RPL17, ILF2, TRIM49D1, PSMA4, POLA2, SF3A3, RPL35A, CSNK2A1,
TACC3, NOP10, TOE1, HMGCS1, SDE2, TMEM258, TOPBP1, SPCS3, PSMB1, TAF1C, TERF1, SRRT, NSMCE4A, GAK, RNPS1, POP7, EIF2B5, KPNA4, EIF3H, SDAD1, MTOR, PSMD6, NPM1, ELOB, KRTAP4-11,
TP53RK, BRF1, AKIRIN2, CTR9, ELOC, METTL3, GEMIN2, CLNS1A, NUP85, SMCHD1, RAD17, TOMM40, UTP11, HYPK, TARDBP, DHDDS, HNRNPC, COXFA4, DOHH, RMP64, ISG20L2, TTC1, DCTN5, TTI1, EEFSEC,
MRPS18A, LIAS, ATP6V1F, USP17L5, INTS3, MCM4, KNL1, UBA1, DHFR2, MMS22L, TFAM, DDX42, NUP214, GTF3C1, THOC1, UTP15, WBP11, SAP18, MED30, CDK11A, MRPS2, TRA2B, GTF3C4, MRPS10, UBE2S,
RMI1, RPL19, GRPEL1, SF3A2, ATP5PF, RRM2, QRSL1, LSM10, ASCC3, YRDC, GTF2H2C, RBMX2, UQCR10, YJU2B, MRPL45, PABPN1, SKAP2, TAF7, RPS8, MCM3, EIF2S2, MARCHF5, RIOK2, FXN, NAT10,
EXOSC3, RRP15, URI1, RPL7L1, MPHOSPH10, PPP1R12A, ATRIP, MRPL57, CRCT1, MRPS16, PSMD3, RFT1, GPN1, TMSB4Y, H2AC15, MED7, TUBGCP5, NSMCE3, RRP1, RBM8A, MRPL48, CUL3, EXOC3, WDR82, COPS3,
SNAPC5, RNMT, SMC2, SUPT5H, LIG1, NSMCE2, KDM2A, THAP1, CTCF, TAF8, LCE2C, DNMT1, RAD51C, MRPS33, NAA15, ARPC3, RTRAF, UBR4, PDCD11, ZNF407, DPY30, RNGTT, NCAPH, TXN, HAUS3,
H2BC5, PSMD1, MRPS18C, RPAIN, CEBPZ, COX4I1, DYRK1A, TAF10, ELP2, TSEN2, PFN1, DPAGT1, TRAPPC2, ELOF1, DNAJB6, GTF2H3, NR2C2AP, SAMM50, RPA2, CHAF1A, NUP160, MRPL50, CPSF4, DDX20, MAD2L1BP,
AATF, PCBP2, PSMB2, CCNH, CDK12, DDX39B, RNF20, NOP2, RGS13, SUGT1, SYF2, SETD1A, RHOQ, EIF5AL1, SRP9, MRTO4, TDP2, EMC2, METTL14, MYBBP1A, LIN52, EIF5, COX7C, DYNC1H1, MEPCE,
LCE1A, LIN9, ZCCHC9, ALYREF, PMPCA, SRPRB, DDX51, NDUFB9, NKAP, GTF2A1, NSA2, TRAIP, PITRM1, RPAP3, MT1E, SYS1, NUDC, SSRP1, PIGY, ZMAT5, ECT2, GPS1, WDR25, H2BC15, POLE2,
NUP155, ZNF335, ESCO2, AFG2B, POLR3F, MTG2, THOC5, CCT5, TMEM183A, POLR1B, NUBP2, BUD13, CHTF8, NDUFA8, TMEM242, RBM25, TIPIN, PMF1, THOC7, EIF3E, MCMBP, DCLRE1B, LRRC37A3, ARL15, ZCRB1,
NDC1, INTS5, RNPC3, SMARCB1, DROSHA, CRLS1, PSMA6, SNRPA, RBM19, GEMIN5, GNL3, ILF3, MRPL55, COX17, MRPL28, TTK, MRPS12, EIF3K, COX20, MVD, SDHC, PPP2R1A, NOM1, WDR36, MIS12,
CNOT9, FBXO5, CCDC144A, STEEP1, OBI1, TUBGCP6, NDC80, GOSR2, AFG2A, INTS1, GTF2E2, SNRNP48, DNAJC11, BOP1, CTU2, MRE11, CH25H, HNRNPA2B1, RBM42, IPO7, PSMD11, DHX38, HUS1, TINF2, AARS2,
POLR1D, PDCD6IP, LTV1, ATP6V1D, PDRG1, ANAPC2, ZNF143, NAE1, NOPCHAP1, LRPPRC, FNTA, PKM, NDUFB7, BTF3, MRPS5, LSG1, NLE1, EXOSC5, BAP1, DDX19A, PYROXD1, SAP30BP, UROD, NDUFC1, MRPS6,
PES1, ATP5PO, NDUFB8, NUP98, SON, PLRG1, MOCS3, TIMM22, PRAMEF22, PARS2, NUFIP2, CCT7, RNF4, DR1, MCTS1, SLC25A38, NUP50, ISY1, CAB39, UBE2K, UTP6, RAD21, CSTF1, RBL1, P2RY10,
ZNG1A, BCCIP, NDUFA3, EIF4A1, CBLL1, DCTN3, SSX4, PSMC1, CIRSR, ACTR3, NOP14, FTSJ3, NRBP1, TADA2A, NOC3L, NUDT4, TOMM70, EFL1, DSCC1, IFNL2, ORC4, GABPB1, MRPL49, RAD9A, FAM32A,
MRPL10, SRSF6, GPN3, UPF1, NOL10, ALG13, NUP205, RAVER2, ZC3H13, STRAP, TAMM41, ARGLU1, SRSF11, NDUFS8, TUBGCP3, ATP2B1, EXOSC8, RMP24, CENPC, TAF2, JPH1, RARS1, MRPL15, EGR2, FBL,
CENPI, BCS1L, DDX27, GTF2F1, RAE1, MRPL24, H2AC14, TRIM49, EMC1, CDC73, INTS12, DDX41, RRP7A, RRS1, NDUFS7, RPTOR, MED14, NHP2, KNTC1, GNL2, ARPC2, PPAN-P2RY11, IPO13, TRMT6, RNF8,
MRPL43, KRTAP9-4, MYBL2, ATP5MGL, EIF2S1, ZC3H18, HPCAL1, STX18, MITD1, VDAC2, SPPL3, PGAM4, MRPS34, H2BC8, RTCB, CTU1, SLC39A7, TRRAP, TRAPPC3, GBF1, MED21, NUP54, MRPL14, BUB1B, NUP153,
NDUFS5, GYPB, MRPL9, NFS1, TIMELESS, OCM2, CDK2, NAA10, DHX16, ARL14EPL, HTATSF1, NAA30, VPS72, USP10, POTEM, ATR, RPS10, WFDC13, MAP1LC3B, CDAN1, ASF1A, NUBP1, SRP72, NUDCD3, PPA1,
MRPS25, PTMS, NFU1, GMPPB, MRPL21, FDPS, SFPQ, H3C15, FRG2C, CIAO2A, H2BC6, IFITM3, EIF1AD, TIMM29, PISD, HAUS2, TEFM, TNPO1, ESS2, SMG5, NOL12, RAMAC, RAD51AP1, PARP11, TSR1,
TMX2, ABCF1, DHX36, ICE1, EXOSC9, OSBP, SRRM1, TRMT112, GNL3L, CENPO, SUMO1, PSMD4, SGO1, PSMD2, RALBP1, RNF123, GLRX5, YY1, PPAT, SUGP1, BNC1, DNAAF10, IPCEF1, UTP25, KLRC4,
SMNDC1, TPRKB, NKAPD1, DCP2, RPL24, GFM1, PCDHGA1, TBCB, UTP23, FAM204A, COPG1, FMC1-LUC7L2, CUL2, CFDP1, POLG, LCE1E, ZNHIT1, CMTR1, DDX23, PQBP1, HAUS8, CHMP3, FBXO42, DNAJC17, TRAPPC8,
DDX1, INTS13, PFDN6, POLE3, MIS18BP1, ASAH1, DDX52, BANP, MRPS11, CTDNEP1, RPL39L, CYC1, NUP42, KIF14, ABCA12, NUP188, MOGAT1, ZNF207, LARS2, MED27, NDUFA13, CDIN1, ACTR8, HMGCLL1, SRFBP1,
MAX, AP1S2, UBE2C, URB1, COX19, CDH11, INTS15, PPA2, TBL3, H2AC16, BRD1, KCMF1, YME1L1, MRPL51, CHCHD2, TEX10, LRIF1, PTPA, NOL6, RAD51D, ATP5F1B, NRDC, LYRM2, MRPL41, ANKRD34B,
RASA4, GOLGA8M, DHX30, PDC, UQCRFS1, CFAP20, HAGH, PWWP3B, OGDH, EIF3C, FAM86C1P, OGA, MOB4, RRP36, INCENP, TAF13, NUP35, TMA16, DGCR8, ATP5MC2, RBM10, SLC25A26, HYOU1, MIX23, LPA,
PRPF40A, TUBG2, NACA, GPHRB, TBCE, NOP9, TEN1, MRPL2, MED1, ERI1, SPRTN, CIP2A, USP36, PPP1R11, SNRPC, MAN1A2, PRP4K, KANSL1, MRPL53, PLA2G10, H2AC19, ZNF561-AS1, TSEN15, WDR73, MRPS31,
ADHFE1, PPP4R3A, ATP5MG, PFDN5, NGDN, PSMG1, PPCS, PSMD14, ANAPC11, RPL27, PPIH, RPP14, ATP5PD, COX5B, RERE, KDM8, BAK1, SKA2, ASIC1, NDUFA9, XPO5, ARPC4, BEX2, CMC1, PPP1R10,
ATF6, EIF1AY, LGI1, MRPL39, MBTD1, EP400, MRPL16, GLMN, MIS18A, CCNA2, KLF17, ZNF844, GOLT1B, NKAIN2, RAP1B, RAB6A, E2F6, PSMD7, H2BC11, TXNRD1, YIPF3, ZFC3H1, AASDHPPT, GRWD1, ANP32B,
EIF3G, BOD1L1, LARP4, BOLA3, MLLT10, RTTN, SLBP, COA5, PPP1CB, MRPL33, N4BP2, VPS13D, CLSPN, MED8, GNGT1, EIF3L, VPS37A, POLR3E, UBE2NL, ATP6V1G1, FDXR, CD86, EEF1B2, VPS28, ADH5,
EBLN1, WAPL, MRPS30, FKBP1A, CSTF2, APIP, THOC6, VPS53, DCTN6, SDHD, ARL2BP, NDUFA2, ZNF443, INTS7, SFSWAP, RIT1, ACTR3B, IRS2, OXA1L, UQCRC2, SSBP1, PGK1, YKT6, USP7, SMARCE1,
DDX11, NUP62, PSMD13, ZDHHC3, HSPA5, NXF1, MTO1, AMTN, BRAT1, DNAJA4, ADAM2, LMNA, ING3, ERF, UBQLN4, XRCC3, EBPL, GZMA, ALAS2, SSX3, TFRC, PDS5A, LAMA3, ENO1, ANLN,
VMA21, UQCC3, PFDN2, NXF2B, NOSIP, HEPN1, RBBP8, KRTAP4-8, RBM22, DIAPH3, HNRNPM, ZRANB2, SHLD2, CDH24, TRAM1L1, ZNF830, CARS2, DNTTIP2, RPUSD4, EFR3A, DAZL, KAT5, POLR1A, ANKRA2, PRAMEF5,
AGR3, KRTAP5-11, DEXI, PDSS1, BPTF, GET3, ZNG1C, CLDND2, ERGIC2, VMA12, TSEN34, NDUFB4, VPS4B, CFAP210, TNFSF4, NDUFB6, CHORDC1, CABCOCO1, ACR, CD3D, FAM168A, MRGBP, MMGT1, FAM133B, POTEJ,
EIF4G1, GOLGA6A, H2AC18, SBDS, BUB1, CCNL1, KHDRBS1, NELFA, ABI3BP, SRP68, H2AC17, CCDC59, GNG5, KIFBP, UQCRH, METTL18, RAD51B, CENPH, CCDC140, CENPP, YEATS2, TAFAZZIN, SLC39A10, PSMD8, SREK1IP1,
RRP12, H2BC14, ATXN3L, SLC34A2, FARS2, KCNRG, IDH3A, TPI1, KCTD9, GPR155, RAB7A, SNRPB2, TGS1, COX6B1, RHOT1, GIT1, CAND1, ATP10D, TRAPPC5, PPRC1, NDUFS2, IDI1, SAT2, LSM14A, G3BP2,
MED29, RARS2, PELP1, CD8B, PAF1, WDR83, STIL, CKS2, IMPDH2, DHX8, MRPS35, BSND, EIF1, UQCRQ, PPIA, SDHB, OTUD6B, SLC38A2, SUDS3, H3-4, COQ4, IGF1R, MCL1, TM9SF3, YTHDC1,
BRD4, MTRF1, ZNF630, TMEM216, TAF1D, KRTAP5-10, BIVM, GID8, ATAD5, GTF2H4, DDA1, ATP6AP2, VDAC1, XRCC1, PNKP, CD48, DIDO1, MOB1A, ALKBH8, WDR7, NDUFB2, IFT81, HSPA14, FAAP24, SEC61B,
XAGE3, NIPA2, GTF2F2, NDUFB3, ZNF69, ZC3H3, RPN1, GNA13, UBAP1, METAP2, EIF4E2, DCAF15, ATP1B3, PNISR, RIPK3, ZC3H8, NANOGNB, CTAGE9, BIRC2, CCDC90B, PROS1, GINS3, NXF2, ADCY2, RANBP2,
CERS2, PIK3C3, MAGEB5, ATP2B4, LAMB4, TBK1, H3C14, RILP, USPL1, DDX28, VPS29, SEC62, HEXIM1, TSFM, H4C3, SPAG5, LAGE3, NCF1, FLNB, CYP27B1, PCYOX1L, FNTB, NFYB, PNPLA8, PHF21A,
SMS, MICAL1, CDC42, PPP5C, TMEM14B, POLD3, NPHP3, SEC63, MZT2A, CENPF, MRPL46, USP30, LPCAT3, TPT1, TBL1XR1, PPP1R15B, MRGPRX3, GLOD4, PCDHA3, SPMIP5, RHOF, ARFGEF1, MT1B, RUVBL1, UROS,
ZNF468, MAEA, SSX2, ACTG1, ZNF441, NIT2, PDCL3, PLPP2, OCIAD1, ZFR, TAF1A, MRPL42, OTUD5, FAM184A, IFIT2, SLC25A5, GPHRA, KBTBD2, ATP6AP1, GTF2I, FCGR1A, TSLIG3B, GET4, NUCLEOLIN, BTBD7,
CCDC174, RHEB, HSBP1, PAXBP1, NDUFA11, CENPE, ARL1, MRPL11, TAF5, TIMCC, PPT2, NPL, KLHL11, NELFE, WDR24, MRM3, TFB2M, LRRC39, PFKM, FMO3, HSD17B12, BATF, AGO3, SLC9B1, PAPOLA,
KLHL41, THRAP3, POMP, PDE1A, YTHDF2, GCNT3, PHF3, TNNC2, KCTD10, PTTG1, THAP11, NBAS, ITGAV, TVP23C-CDRT4, PDPK1, CHCHD1, ASH2L, ECSIT, GTF3A, LMO7DN, ELOVL4, UGT2B15, RNASEH2A, PA2G4, KCNH5,
SKIC3, REEP2, KPNA3, AHCY, PIK3CB, NDUFA10, RWDD2A, ZBTB8A, AMBRA1, WDR55, WFDC11, HEMK2, ABCA13, REXO5, MMP10, MRPL36, NAPG, SACK1D, AURKA, UBB, NDUFC2, TRMT61A, SLC49A4, PRAME, RWDD4,
SSB, DOLK, GMPS, RPS19BP1, SLC25A33, OSBPL1A, KAT7, CDCA5, LINC01565, ANAPC15, MRPL30, ACSM6, RPS2, VCX2, NCSTN, IRAG2, HIGD2A, UBE2Q2, ZBTB2, NAA20, L3MBTL1, KIF3A, NDUFAF7, VPS18, CMPK1,
TM4SF18, ARL14EP, EARS2, DIS3, MRPS9, SNX16, PALS2, PIAS4, ZNF569, PLXNA1, AMY2A, NT5C1B-RDH14, BCAN, BKGD, TTF2, C1orf105, ITGA2B, TMEM71, CYLD, COG6, ARF6, PIWIL2, ORC2, NR1H4, CLDND1,
ADAMTSL4, RIC1, ARID2, CCAR1, DUXA, ZMAT2, NRAS, URB2, ZBTB41, TIMM8A, ARL14, BCL2L12, PDCD5, IER3IP1, PI4KB, KCTD6, DLST, PGGT1B, S100G, UBE2D3, IFNGR1, KPNA2, SNX14, NOL4, NT5DC1,
EMC4, EIF4H, VMA22, NDUFAF1, ZNF285, STAG1, MED26, C10orf88, TTC9C, FOXK1, KRTAP5-5, AP3M2, PIP5K1A, KIF20B, CLCN3, ADPRM, FAR2, RPN2, E4F1, RNF34, USP12, AMFR, LYPLA1, ETFRF1, LY75-CD302,
RDM1, ZNF519, RPRD1A, CELSR2, FUT4, MRPL54, CHD4, SMARCA5, SPATS1, RPS6KB1, CEP135, ILDR2, LY96, ZBTB11, STK3, BBIP1, NDUFAF6, GDA, ZNF549, FASTKD5, TIMM44, FUT8, LIG3, PERP, PSG2,
ESF1, TOMM20, BANK1, REPS1, ERVW-1, OSTC, PGBD3, EXOC2, CYCS, CSH2, TRIM61, MSH3, TRIM28, CLK2, ATM, POU5F1B, CCDC9, UBE2V1, ZW10, MAGEA2, CLASRP, PRAC1, STT3A, CYP39A1, NT5DC3,
ADAR, USP37, ATAD3A, OTOP1, ALDH9A1, CSDE1, PSMC5, MKLN1, CLTA, KTI12, ARMCX1, MED9, CCDC158, LRRC52, PPP1CA, NOL11, BRPF3, PZP, NSFL1C, ACSM1, UQCR11, CHCHD7, HSP90AB1, ACTR1A, RFWD3,
C1GALT1, FLRT1
